Organism: Mus musculus
Source: Enrichr library RNAseq Automatic GEO Signatures Mouse
Set type: genes differentially expressed between conditions of a GEO RNA-seq study

Up-regulated or higher (250):
Acap1, Acy1, Adap1, Adsl, Ahcy, Angptl4, Ankrd13b, Anxa2, Apex1, Apoa1, Aqp9, Arap3, Arhgdib, Arhgef10l, Arhgef6, Ass1, Atad3a, Atg9b, B4galnt3, BC028528, Bcl11a, Bop1, Bri3bp, Bysl, C1qbp,
Ca1, Cad, Cd200r4, Cd44, Cd84, Chchd4, Chd3, Chlsn, Chrm4, Clec10a, Clec4d, Clpp, Cmtm7, Col5a1, Coro1a, Cotl1, Cox10, Crispld2, Cst7, Cxcr4, Dctd, Dctpp1, Ddx56, Def6, Dohh,
Dok2, Dpp4, Dusp6, Ece2, Egr1, Eif3b, Elac2, Enoph1, Etv4, Etv5, Exosc5, Fbl, Fbp2, Fcgr2b, Fcgr3, Fdx2, Fkbp11, Fkbp4, Flnb, Foxh1, Fpgs, G430049J08Rik, Galk1, Gar1, Gart,
Gcat, Gm11800, Gm14296, Gm14300, Gm8113, Gml, Gml2, Gna15, Got2, Gp5, Gpatch4, Gusb, Heatr3, Hdc, Herpud1, Hgh1, Hmga1, Hmga1b, Htra2, Icam2, Id1, Iffo1, Ifrd1, Igfbp4, Igsf8,
Il1rl1, Imp4, Ipo4, Kat2a, Klhl6, Lcp2, Lgals1, Limd2, Lmo2, Lrrc59, Macroh2a1, Map3k6, Mars1, Mbd3, Mcrip2, Mettl1, Mettl13, Mindy1, Mri1, Mrpl12, Mrps18b, Mrps27, Mrps28, Mrto4, Mst1r,
Mthfd1, Muc3a, Myb, Mybbp1a, Mybl2, Myo1g, Nat10, Nip7, Nle1, Nme2, Nob1, Noc2l, Nolc1, Nop2, Npm3, Nsun5, Oasl1, P2rx7, Pa2g4, Parl, Pcsk9, Pes1, Pglyrp2, Phb1, Phb2,
Phgdh, Phlda2, Pik3cd, Pik3r6, Pilrb1, Pilrb2, Pim3, Piwil4, Pld4, Plp2, Pold2, Polr1a, Polr1g, Polr3d, Prmt1, Prmt5, Prodh, Prpf19, Prss57, Psen2, Psmb10, Psmg1, Ptpn7, Ptpre, Pus1,
Pwp2, Rab44, Rap1gap2, Rasgrp2, Rcc1, Rcc1l, Rcc2, Rftn1, Rnase6, Rrp12, Rrp1b, Rrp9, Rrs1, Rsad1, Ruvbl1, Ruvbl2, She, Shmt1, Shmt2, Siglecf, Slc19a1, Slc29a2, Slc30a2, Slc7a5, Smpdl3b,
Smyd5, Snrpa1, Spi1, Spn, Spr, Sptssa, Srm, St6galnac4, Stc2, Sting1, Tacc2, Tbc1d10c, Tbrg4, Tcof1, Tex21, Tfap4, Thop1, Thy1, Timm10, Timm50, Tma16, Tmco4, Tmem176b, Tmem97, Tomm40,
Top1mt, Lcp1, Trmt61a, Trub1, Tspan4, Tubb2b, Tufm, Tyrobp, Umps, Urb1, Urm1, Utp4, Vash2, Vat1, Vim, Vrtn, Vwa7, Wdr12, Wdr18, Wdr46, Wdr74, Xpo5, Ydjc, Zbtb32, Znrd2

Down-regulated or lower (250):
Dynlt3, Hemgn, Cldn13, Btg2, Klhl24, Ccr2, Tlcd4, Rab3il1, Mxd4, Cd209c, Btnl10, Mybpc3, Ache, Kmt5c, Zfp773, Rhbdf1, Slc44a1, Vwa5a, Trp53inp2, Eif1ad7, Cacna1g, Isca1, Grap2, Trim10, Ptprh,
Appl2, Cdhr4, Ltbp2, Tspan17, Dpf3, Tut7, Ccng2, Cfap119, Abcg2, Cyp4b1-ps2, Exoc3l4, Sptb, Hbb-bt, Zbed6, D5Ertd579e, Slc22a4, Trp53inp1, Mgst3, Hbq1b, Mcpt1, Klhl28, Celf4, Snap29, Fech, Tmod1,
Dusp8, Hbb-bs, Kcnq4, Grk5, Slfn14, Ttc39a, Igtp, Dcaf6, Gpcpd1, Atrnl1, Ampd3, Marchf2, Hba-a1, Irgm2, Mpp1, Rab30, Abat, Fbxo36, Crebrf, Gadd45g, Ccrl2, Acadsb, Nbr1, Csnk2a1-ps3, Irs2,
A630095N17Rik, Myo6, Mims2, Irf7, Agtr1a, Gdi1, Spef1l, Abcb10, Dnajb13, Ank1, BC021767, Hebp1, Tspoap1, Il10ra, Apol11a, Kel, Hmbs, Vangl1, Narf, Apol8, Ddhd1, Pdzd4, Smtnl2, Asic4, Rnf19a,
Ankrd44, Rps6ka6, Vwf, Neurl1b, Cpeb4, Ccdc157, Apba1, Rnf13, Gypa, Strip2, Hbb-y, Dhrs11, Dusp10, Evi5l, Tspan18, Tal1, Dnajb2, Tmcc2, Myl10, Sox6, Glcci1, Hba-a2, Gm20662, Apol11b, Foxo3,
Fstl1, Atosa, Zfp809, Arhgap23, Apol10b, Micall2, Abcb9, Hsd3b7, Tmem127, Csf2rb2, Myo15a, Marchf8, Slc25a37, Samd4, Il6st, Gypc, Dop1b, Dcbld2, 4933427I04Rik, Tns1, Poln, F11r, Ell2, Apol7c, Ypel4,
Rhd, Gpr146, Aldh1a1, Sesn3, Rph3al, Pgam2, Trhr2, Erfe, Mier3, C9orf72, Armcx1, Csf2rb, Pkhd1l1, Prkar2b, Slc4a1, Pcmtd2, Slc30a9, Hsd3b1, Eif2ak1, Fhdc1, Hbq1a, Mylip, Fads3, Zrsr2-ps1, Fry,
Asb1, Cgn, Amd-ps3, Cpq, Art4, Cdkn2c, Dstyk, Mturn, Socs3, Snca, Alas2, Tsc22d1, Sqor, Hbp1, Tgoln1, Cdc25b, Myl7, Map3k13, Lzts3, Dusp1, Clcn2, Or2y7, Sgk3, Tent5c, Kansl1l,
Lynx1, Cd47, Smox, Stom, Dnah1, Apol10a, Thsd4, Carhsp1, Rmnd5a, Fzd5, Atp2b4, Spef1, Capn5, Enpp5, Ripor3, Ube2l6, Epm2a, Fam110c, Atosb, Ahnak, Azin2, Pias3, Cacna1h, Acp5, Wipi1,
Pnrc1, Marchf3, Slc6a3, Phf21a, Rb1, Btn1a1, 4930562C15Rik, B3gnt3, Spns2, Alad, Gm20661, Ranbp10, Trim24, Arl6ip1, Ctsf, Adgrv1, Sh2d4b, Kalrn, Tspan33, Mfsd2b, Rnf11, Ppox, Plek2, Epb42, Prkra

Gene set: Gene Mel Erythroid-Like Differentiation GSE133343 1
Study: GSE133343
